# Ddit3 knock-out (treated with 2 ug/ml tunicamycin for 4 hours) mouse GSE2082 sample 1387

Organism: Mus musculus
Source: Enrichr library Gene Perturbations from GEO
Set type: genes differentially expressed after knockdown, knockout, mutation or overexpression of the named gene
Resource: http://www.ncbi.nlm.nih.gov/geo/

Up-regulated or higher (283):
Ak1, Copb2, Uchl1, Gars1, Akr1a1, Postn, BC004004, Cd63, Rabac1, Tubb2a, Serpinh1, Noct, Ctla2a, Snai1, Col4a1, Wdr1, Rps6, Hmgcs1, Atp6v1g1, Ifrd1, Spp1, Strap, Errfi1, Tpp1, Rflnb,
B2m, Gng5, Cnn3, Prss23, Acot7, Bcap31, Mtch2, Dap, Lamp1, Fscn1, Marcksl1, Ptgs2, Hspa8, Cx3cl1, Cyba, P3h4, Clic1, Mt1, Actn1, Mtpn, H2-K1, Itm2c, Bri3, Rnf19b, Psmb3, Extl3,
Tspo, F3, Hmga2, Plk2, Tbrg1, Cript, Slc35b2, Serpinb2, Rab11b, Tkt, Mgp, Klf6, Gadd45g, Ppp4c, Znhit1, Tuba1b, Col15a1, Gstp1, Txndc5, Rps5, Fbn1, Jund, Coro1c, Ddb1, Rac1,
Actg2, Naxe, Adprh, Atp6v0e, Csnk1g2, Atf4, Tnc, Inpp5a, Cd81, Jup, Mprip, Snd1, Scamp3, Nr4a1, Ppp2r1a, Tagln2, Rnaset2a, Cd200, Plin2, Elob, Nrep, Cfl1, Tmem119, Ldlr, Yipf4,
Bhlhe40, Rnf10, Tubb3, Rnf181, Akt1s1, Col5a1, Atp5f1a, Ier2, F2r, Ndufa11, Plp2, Rps15a, Akap12, Pkd2, Sri, Rras, Col4a2, Ltbp1, Ptov1, Esd, Crlf1, Eif3k, Ltbp2, Tgfb3, Phlda3,
Psmd8, Col3a1, Csrp1, Tgfb1i1, Gsto1, Eng, Fdps, Ccnd3, Ccn2, Tcn2, Znrd2, Rasl11b, Arf4, Cstb, Fads1, Atp6v1d, Vps28, Ndufv1, Gnas, Tpm4, Ctsc, Ifi30, Ywhaz, Shisa5, Mmp14,
Gm3724, Zwint, Serpinf1, Esyt1, Xbp1, Abcg2, Sparc, Cox5b, Gabarap, Mdm2, Wsb2, Tgfb1, Ptms, Dynll1, Rnf149, Mfge8, Itga5, Zfpm1, Dnaaf10, Pcolce, Col8a1, Hcfc1r1, Gpx3, Clptm1, Lrrc59,
Mtch1, Praf2, Actg1, H1f2, Ccn1, Tagln, Surf4, Cnn1, Rbp1, Cdkn2b, Tmed10, Mcrip1, Slc20a1, Tsc22d1, S100a11, Timp1, Sphk1, Ilk, Krtcap2, Rps24, Thbs1, Gm7334, Cavin1, Arf5, Flnb,
Rps19, H19, Egln2, Anxa8, Capns1, Napa, Septin2, Acaa2, Mbnl1, Rps18-ps6, Msmo1, Ndufs5, Cnn2, Pck2, Arpc4, Eef2, Gm5643, Ndufa9, Basp1, Rhob, Gdi2, Atp6v0c, Kdelr3, Tuba1a, Bmp1,
Egr2, Scd2, Junb, Igf2, Gaa, Slc7a5, Tpm1, Tpt1, Tmsb4x, Vegfa, C1qtnf3, Anxa5, Cyb5r3, Lasp1, Gcsh, Copa, Myadm, Psmd6, Sprr2k, Csrp2, Atp6v0b, Asns, Maged1, Ube2m, Tom1,
Tradd, Yipf3, Has2, Glo1, Arhgdia, Ctsd, Pgm2, Ifitm3, Tfpi2, Mgll, Grina, Fkbp10, Map6, Emp1, Fstl1, Itgb5, Snx3, Cdkn1a, Rpl3, Lrp10, Hbegf, Tmem14c, Atp6v0d1, Gmppb, Taf10,
H2-D1, Slc7a3, Klf10, Lox, Tm9sf2, Pdia5, Ckb

Down-regulated or lower (317):
Polr2m, Prc1, Ccdc186, Ier3, H2ax, Myc, Gas5, Ptges, Creld2, Hsp90aa1, LOC674800, Eif4a2, Gar1, Rpl37, Rps23, Txn1, Ctps1, Ccn4, Anln, Nop16, Ran, Rbbp7, Rps27rt, Sec61b, Slc12a2,
Mak16, Rpl21, Cap1, Ndufc1, Eif1a, Rpl27a-ps4, Tmem176b, Hsp90b1, Ccn5, Ppp1r15a, Wdr77, Arglu1, GM19491, Ptma, Rps17, Psma6, Zmat3, Lsm14a, Surf2, Abcf1, Rpl18, Rpl5, Nhp2, Mrfap1, Naca,
Lyz2, Higd2a, Gm11847, Rpl41, Ppid, Cox6c, Vmp1, Cox7c, Ybx3, Rpl8, Tubb5, Snrpd2, Lsm7, Hk1, Sqstm1, Zranb2, Slc25a39, Prdx1, Tsr1, Acta1, Eif3g, Otud4, Snx9, Rock2, Ranbp1,
Col6a2, Mad2l1, Slc3a2, Ppia, Il1rl1, Mmp13, Mrpl18, Fth1, Bsg, Bmi1, Cyb5a, Tomm5, Glrx3, Anxa1, Tcf12, Dynlt1a, Ccnd2, Rpl13a, Tmem123, Gm4354, Polr2l, Fam13b, Tmsb10, Psap, Mcpt8,
Lmo7, Utp4, Ubb, Htra1, Snrpb, Rpl36, Anp32b, Rps2, Atf5, Atf1, Crabp1, Cks1b, Dnajc8, Rpsa-ps10, Manf, Anxa6, Pdha1, Txnrd1, Mia2, Psmc6, Rsrp1, Imp3, Ch25h, Pum2, Twist2,
Tbc1d15, Psma2, GM19558, Emp2, Tmed9, Nckap1, Cask, Meg3, Ccnb2, Arhgdib, Dstn, Selenot, Uqcr11, Gnpnat1, Fbl, Ccl2, Cyb5r1, Col6a3, Saraf, Xpot, Glrx, Smc2, Dnajb9, Tmod3, Eif3d,
Nfe2l1, Rad23b, Ptx3, Rabggtb, Ets2, Cpe, Rpl28, Csf1, AI506816, Cdc20, B4galt1, Trnt1, Pptc7, Hnrnph1, Srsf5, Gspt1, Col6a1, Csnk1a1, Ldha, Uso1, Laptm4a, Ppp1r14b, Atp5f1c, Top1, Arl6ip1,
Osmr, Clta, Rasa1, Tra2b, Cebpz, Gps1, Snrpd3, Gm15772, U2af1, S100a4, Trib3, Pabpc1, Smc4, Taf1d, Glce, Timm13, Brd4, Id3, Sars1, Srsf11, Cavin2, Cxcl1, Rpl6, Serpine1, Ddx17,
Cdr2l, Pfdn2, Cxcl5, Rpl27a, Hdgf, Cct7, H2-T22, Npm1, Pdia4, Hspd1, Stam, Gtpbp4, Ube2s, Rps27a, Plac8, Eif5, Srsf6, Rab18, Lims1, 2610042L04Rik, Hnrnpa2b1, Rrs1, Sumo1, Eif2s1, Tnfrsf11b,
Chchd10, Bpgm, Tomm70a, Ugt1a10, Tspan31, Ero1a, Ddit3, Rps16-ps2, Snhg5, Cck, Rplp1, Selenoh, Gpi1, Rpl34, D030029J20Rik, Rrbp1, Srsf2, Ddx21, Rpl7a, Taf9-ps, Gjb2, Hspa5, Ly6a, U90926, Snhg1,
Atp5c1-ps, Gja1, Brox, GM20341, Prnp, Thbs2, Dnttip2, Stbd1, Mt2, Hsph1, Tcea1, Mmp3, Skp1, Itm2b, Gnai3, Tpi1, Sdhd, Chd4, Nop10, Akirin2, Uck2, Saa3, Timm17a, Jtb, Mmp12,
Uba2, Gadd45a, Sat1, Inhba, Man2a1, Tgif1, Arih1, Tars1, Lgals3, Ccnb1, Ccl7, Lclat1, Nop58, Ewsr1, Rpl22l1, Nfkb1, Fbln2, Snai2, Ctsl, Vcan, Rack1, Fgf7, Id2, Hspa9, Sel1l,
Aars1, Nucleolin, Vcp, Rraga, Cnbp, Snrpe, Erh, Tspan4, Slmap, Atp5if1, Ndufa5, Lpp, Tab2, Nfe2l2, Chd1, Sod3, Psmd5

Study: GSE2082
